Gene list: CPC016 A549 6H-kenpaullone-10.0
Species: Homo sapiens
Database: Enrichr library LINCS L1000 Chem Pert
Set type: genes differentially expressed after treatment with a drug or compound
Resource: https://clue.io/

Up-regulated or higher (95):
- CRTAP (cartilage associated protein)
- TALDO1 (transaldolase 1)
- SYNRG (synergin gamma)
- P2RY2 (purinergic receptor P2Y2)
- ZNF329 (zinc finger protein 329)
- APOE (apolipoprotein E)
- ABCE1 (ATP binding cassette subfamily E member 1)
- ZXDC (ZXD family zinc finger C)
- CDK2AP1 (cyclin dependent kinase 2 associated protein 1)
- GABPB1 (GA binding protein transcription factor subunit beta 1)
- PPIA (peptidylprolyl isomerase A)
- NPRL3 (NPR3 like, GATOR1 complex subunit)
- IGKC (immunoglobulin kappa constant)
- PPP1CA (protein phosphatase 1 catalytic subunit alpha)
- KIF18B (kinesin family member 18B)
- IFFO1 (intermediate filament family orphan 1)
- HACL2 (2-hydroxyacyl-CoA lyase 2)
- KIF22 (kinesin family member 22)
- P2RY13 (purinergic receptor P2Y13)
- TAF6 (TATA-box binding protein associated factor 6)
- NPAS2 (neuronal PAS domain protein 2)
- RPA2 (replication protein A2)
- PRPF18 (pre-mRNA processing factor 18)
- ZWINT (ZW10 interacting kinetochore protein)
- LPCAT4 (lysophosphatidylcholine acyltransferase 4)
- MOG (myelin oligodendrocyte glycoprotein)
- IGHMBP2 (immunoglobulin mu DNA binding protein 2)
- JMJD7 (jumonji domain containing 7)
- TM6SF1 (transmembrane 6 superfamily member 1)
- MYCBP2 (MYC binding protein 2)
- SOS2 (SOS Ras/Rho guanine nucleotide exchange factor 2)
- TBC1D15 (TBC1 domain family member 15)
- CDC14A (cell division cycle 14A)
- PREPL (prolyl endopeptidase like)
- UBR7 (ubiquitin protein ligase E3 component n-recognin 7)
- TANC2 (tetratricopeptide repeat, ankyrin repeat and coiled-coil containing 2)
- COPS7B (COP9 signalosome subunit 7B)
- TJAP1 (tight junction associated protein 1)
- NCK1 (NCK adaptor protein 1)
- KCNJ12 (potassium inwardly rectifying channel subfamily J member 12)
- HAVCR1 (hepatitis A virus cellular receptor 1)
- L1CAM (L1 cell adhesion molecule)
- USP15 (ubiquitin specific peptidase 15)
- CTSL (cathepsin L)
- ITIH4 (inter-alpha-trypsin inhibitor heavy chain 4)
- CCND2 (cyclin D2)
- ICAM2 (intercellular adhesion molecule 2)
- PPFIBP2 (PPFIB scaffold protein 2)
- CPD (carboxypeptidase D)
- CEP76 (centrosomal protein 76)
- HUNK (hormonally up-regulated Neu-associated kinase)
- FSD1 (fibronectin type III and SPRY domain containing 1)
- MPZL1 (myelin protein zero like 1)
- CXCR4 (C-X-C motif chemokine receptor 4)
- PHKA1 (phosphorylase kinase regulatory subunit alpha 1)
- ID3 (inhibitor of DNA binding 3)
- ALOX5AP (arachidonate 5-lipoxygenase activating protein)
- P2RY14 (purinergic receptor P2Y14)
- FGA (fibrinogen alpha chain)
- CEP104 (centrosomal protein 104)
- UBE3C (ubiquitin protein ligase E3C)
- ITGA2 (integrin subunit alpha 2)
- JMJD6 (jumonji domain containing 6, arginine demethylase and lysine hydroxylase)
- IL13RA1 (interleukin 13 receptor subunit alpha 1)
- FNDC3A (fibronectin type III domain containing 3A)
- FAM234B (family with sequence similarity 234 member B)
- SEC63 (SEC63 protein translocation regulator)
- NRXN2 (neurexin 2)
- PGAM1 (phosphoglycerate mutase 1)
- DVL1 (dishevelled segment polarity protein 1)
- JUN (Jun proto-oncogene, AP-1 transcription factor subunit)
- PPIC (peptidylprolyl isomerase C)
- IDH3A (isocitrate dehydrogenase (NAD(+)) 3 catalytic subunit alpha)
- ID4 (inhibitor of DNA binding 4)
- DTNA (dystrobrevin alpha)
- PLCE1 (phospholipase C epsilon 1)
- PRDM1 (PR/SET domain 1)
- TBC1D1 (TBC1 domain family member 1)
- NR2E3 (nuclear receptor subfamily 2 group E member 3)
- HNRNPA3 (heterogeneous nuclear ribonucleoprotein A3)
- PYGL (glycogen phosphorylase L)
- MTHFD2 (methylenetetrahydrofolate dehydrogenase (NADP+ dependent) 2, methenyltetrahydrofolate cyclohydrolase)
- DBI (diazepam binding inhibitor, acyl-CoA binding protein)
- WSB1 (WD repeat and SOCS box containing 1)
- OGT (O-linked N-acetylglucosamine (GlcNAc) transferase)
- SRCAP (Snf2 related CREBBP activator protein)
- MLEC (malectin)
- TCF12 (transcription factor 12)
- RTN3 (reticulon 3)
- NRP1 (neuropilin 1)
- AAGAB (alpha and gamma adaptin binding protein)
- HUS1 (HUS1 checkpoint clamp component)
- BAG3 (BAG cochaperone 3)
- KDM4A (lysine demethylase 4A)
- RBCK1 (RANBP2-type and C3HC4-type zinc finger containing 1)

Down-regulated or lower (88):
DPY19L2P2 FPGS TNFRSF4 SPX PTGS1 DHRS2 CXCL13 CYTL1 COL5A3 CDKN1C ZYX PVRIG ZSCAN12 DSP PRB1 PRKAR1B AMZ2 OXA1L BBX CASP10 IGHM BRCA2 CD86 BABAM2 CCDC25
CEP85 ATF4 PUM2 AGK ZSCAN16 ATP2C1 MKNK1 RAB27A CPT1A GLP2R ATP6V0E2 EXO5 CRYZ MELK ADSS2 FST DLG3 ZZEF1 COL8A1 CHD7 CDADC1 HFE BCL2L1 ABHD5 DENR
ASAP3 DNAJC2 CCDC33 C6orf62 GAP43 ZNF862 BOP1 ATP2A3 PLXNA1 GABRP ASGR2 HADHB KDSR ARRB2 GABRR2 H1-6 ESRRA AP1M2 MYDGF ALDH4A1 HLA-DPA1 NTRK2 ZNF91 HHEX ARG2
DNAJC4 BLK CCDC92 BCAT2 SEC22B APOC4 KIF2C KNOP1 GHITM ADGRB3 ARHGAP25 PSMC6 AKT3
